# CPC005 MCF7 24H-penicillic acid-10.0

Organism: Homo sapiens
Source: Enrichr library LINCS L1000 Chem Pert
Set type: genes differentially expressed after treatment with a drug or compound
Resource: https://clue.io/

Up-regulated or higher (19):
- METTL4 (methyltransferase 4, N6-adenosine)
- PROS1 (protein S)
- HTR5A (5-hydroxytryptamine receptor 5A)
- CLN3 (CLN3 lysosomal/endosomal transmembrane protein, battenin)
- ACAA2 (acetyl-CoA acyltransferase 2)
- ITCH (itchy E3 ubiquitin protein ligase)
- LOXL1 (lysyl oxidase like 1)
- PTK2B (protein tyrosine kinase 2 beta)
- PGAM1 (phosphoglycerate mutase 1)
- CD81 (CD81 molecule)
- APEH (acylaminoacyl-peptide hydrolase)
- CALCRL (calcitonin receptor like receptor)
- AGPAT5 (1-acylglycerol-3-phosphate O-acyltransferase 5)
- LYRM1 (LYR motif containing 1)
- ALG12 (ALG12 alpha-1,6-mannosyltransferase)
- KCND3 (potassium voltage-gated channel subfamily D member 3)
- LOC100170939
- RPAP1 (RNA polymerase II associated protein 1)
- EP300 (EP300 lysine acetyltransferase)

Down-regulated or lower (9):
CPSF7, PFKL, DPY19L2P2, UGDH, APOE, DPT, SLC39A4, ACOX1, B4GALT7
